LJP006 HEPG2 24H-geldanamycin-10
Homo sapiens, Enrichr library LINCS L1000 Chem Pert

Set type: genes differentially expressed after treatment with a drug or compound
Resource: https://clue.io/

Up-regulated or higher (75):
- ABCC4 (ATP binding cassette subfamily C member 4 (PEL blood group))
- ADRB2 (adrenoceptor beta 2)
- ATP1B1 (ATPase Na+/K+ transporting subunit beta 1)
- BBX (BBX high mobility group box domain containing)
- BMI1 (BMI1 proto-oncogene, polycomb ring finger)
- BNIP3L (BCL2 interacting protein 3 like)
- CAST (calpastatin)
- CD36 (CD36 molecule (CD36 blood group))
- CD46 (CD46 molecule)
- CD59 (CD59 molecule (CD59 blood group))
- CLDN8 (claudin 8)
- CLSTN1 (calsyntenin 1)
- CTDSP2 (CTD small phosphatase 2)
- CYTH1 (cytohesin 1)
- DUSP14 (dual specificity phosphatase 14)
- DUSP22 (dual specificity phosphatase 22)
- ECPAS (Ecm29 proteasome adaptor and scaffold)
- ELP1 (elongator acetyltransferase complex subunit 1)
- ENPP2 (ectonucleotide pyrophosphatase/phosphodiesterase 2)
- FGF9 (fibroblast growth factor 9)
- FOXJ3 (forkhead box J3)
- FXR1 (FMR1 autosomal homolog 1)
- GNAL (G protein subunit alpha L)
- GRB14 (growth factor receptor bound protein 14)
- GSN (gelsolin)
- GULP1 (GULP PTB domain containing engulfment adaptor 1)
- HECA (HECA ribonucleoprotein granule regulator)
- HP (haptoglobin)
- HSPA1A (heat shock protein family A (Hsp70) member 1A)
- IDS (iduronate 2-sulfatase)
- IGLL1 (immunoglobulin lambda like polypeptide 1)
- ITGB6 (integrin subunit beta 6)
- JAM3 (junctional adhesion molecule 3)
- KIF2A (kinesin family member 2A)
- KLHL24 (kelch like family member 24)
- LITAF (lipopolysaccharide induced TNF factor)
- ME1 (malic enzyme 1)
- MGLL (monoglyceride lipase)
- MGST3 (microsomal glutathione S-transferase 3)
- MPPED2 (metallophosphoesterase domain containing 2)
- MPZL1 (myelin protein zero like 1)
- MYO10 (myosin X)
- NCK2 (NCK adaptor protein 2)
- NMT2 (N-myristoyltransferase 2)
- P4HA2 (prolyl 4-hydroxylase subunit alpha 2)
- PAK4 (p21 (RAC1) activated kinase 4)
- PCK1 (phosphoenolpyruvate carboxykinase 1)
- PHACTR1 (phosphatase and actin regulator 1)
- PRDX6 (peroxiredoxin 6)
- PRKCD (protein kinase C delta)
- PTCH1 (patched 1)
- RAC1 (Rac family small GTPase 1)
- RUNX3 (RUNX family transcription factor 3)
- SATB1 (SATB homeobox 1)
- SLC25A36 (solute carrier family 25 member 36)
- SLC46A3 (solute carrier family 46 member 3)
- SLIT2 (slit guidance ligand 2)
- SNRK (SNF related kinase)
- SPTLC2 (serine palmitoyltransferase long chain base subunit 2)
- SRSF11 (serine and arginine rich splicing factor 11)
- SRSF5 (serine and arginine rich splicing factor 5)
- STK24 (serine/threonine kinase 24)
- STOM (stomatin)
- TBC1D4 (TBC1 domain family member 4)
- TGFBR2 (transforming growth factor beta receptor 2)
- TMC5 (transmembrane channel like 5)
- TMPRSS2 (transmembrane serine protease 2)
- TNPO1 (transportin 1)
- TRAF5 (TNF receptor associated factor 5)
- TUFT1 (tuftelin 1)
- TXNIP (thioredoxin interacting protein)
- UCHL1 (ubiquitin C-terminal hydrolase L1)
- USP7 (ubiquitin specific peptidase 7)
- XIST (X inactive specific transcript)
- ZDHHC7 (zDHHC palmitoyltransferase 7)

Down-regulated or lower (94):
- GLDC (glycine decarboxylase)
- GJA1 (gap junction protein alpha 1)
- FOLR1 (folate receptor alpha)
- SLC5A6 (solute carrier family 5 member 6)
- SERPINE1 (serpin family E member 1)
- SCGB1D2 (secretoglobin family 1D member 2)
- PLGRKT (plasminogen receptor with a C-terminal lysine)
- BHLHE41 (basic helix-loop-helix family member e41)
- ZNF593 (zinc finger protein 593)
- TIMM8B (translocase of inner mitochondrial membrane 8 homolog B)
- CYCS (cytochrome c, somatic)
- EMG1 (EMG1 N1-specific pseudouridine methyltransferase)
- XBP1 (X-box binding protein 1)
- IFI6 (interferon alpha inducible protein 6)
- POLR2L (RNA polymerase II, I and III subunit L)
- ADIRF (adipogenesis regulatory factor)
- CD24 (CD24 molecule)
- FGFR2 (fibroblast growth factor receptor 2)
- MX1 (MX dynamin like GTPase 1)
- TFPI2 (tissue factor pathway inhibitor 2)
- DACH1 (dachshund family transcription factor 1)
- ERGIC2 (ERGIC and golgi 2)
- UBE3C (ubiquitin protein ligase E3C)
- ESR1 (estrogen receptor 1)
- SCAND1 (SCAN domain containing 1)
- KRT19 (keratin 19)
- TMEM158 (transmembrane protein 158)
- TACSTD2 (tumor associated calcium signal transducer 2)
- ISG15 (ISG15 ubiquitin like modifier)
- RRM2 (ribonucleotide reductase regulatory subunit M2)
- MAN1A1 (mannosidase alpha class 1A member 1)
- F3 (coagulation factor III, tissue factor)
- TES (testin LIM domain protein)
- STC2 (stanniocalcin 2)
- RXYLT1 (ribitol xylosyltransferase 1)
- RNF128 (ring finger protein 128)
- PREB (prolactin regulatory element binding)
- SERPINE2 (serpin family E member 2)
- CHI3L1 (chitinase 3 like 1)
- SLC27A3 (solute carrier family 27 member 3)
- PDCD6 (programmed cell death 6)
- ZDHHC6 (zDHHC palmitoyltransferase 6)
- S100A13 (S100 calcium binding protein A13)
- VCAN (versican)
- PNP (purine nucleoside phosphorylase)
- FXYD3 (FXYD domain containing ion transport regulator 3)
- LRRC41 (leucine rich repeat containing 41)
- PPP2R3C (protein phosphatase 2 regulatory subunit B''gamma)
- CRABP2 (cellular retinoic acid binding protein 2)
- SPRY1 (sprouty RTK signaling antagonist 1)
- NME1 (NME/NM23 nucleoside diphosphate kinase 1)
- KLK10 (kallikrein related peptidase 10)
- IER3 (immediate early response 3)
- LOC100505650
- DHRS2 (dehydrogenase/reductase 2)
- GSTM3 (glutathione S-transferase mu 3)
- MZB1 (marginal zone B and B1 cell specific protein)
- MSLN (mesothelin)
- MEA1 (male-enhanced antigen 1)
- PTPRE (protein tyrosine phosphatase receptor type E)
- IFI44L (interferon induced protein 44 like)
- CD200 (CD200 molecule)
- CCND2 (cyclin D2)
- TRIP13 (thyroid hormone receptor interactor 13)
- PKP2 (plakophilin 2)
- COL1A2 (collagen type I alpha 2 chain)
- IFIT1 (interferon induced protein with tetratricopeptide repeats 1)
- MPZL2 (myelin protein zero like 2)
- LAMA3 (laminin subunit alpha 3)
- DESI1 (desumoylating isopeptidase 1)
- GDF15 (growth differentiation factor 15)
- C3 (complement C3)
- TAGLN (transgelin)
- RPS4Y1 (ribosomal protein S4 Y-linked 1)
- RHOB (ras homolog family member B)
- USP18 (ubiquitin specific peptidase 18)
- IPO4 (importin 4)
- FEZ1 (fasciculation and elongation protein zeta 1)
- PRUNE2 (prune homolog 2 with BCH domain)
- BAZ1A (bromodomain adjacent to zinc finger domain 1A)
- SCGB2A1 (secretoglobin family 2A member 1)
- PLS3 (plastin 3)
- MRPL12 (mitochondrial ribosomal protein L12)
- FST (follistatin)
- SOX4 (SRY-box transcription factor 4)
- SERPINA1 (serpin family A member 1)
- RBBP8 (RB binding protein 8, endonuclease)
- ZWINT (ZW10 interacting kinetochore protein)
- PDGFRA (platelet derived growth factor receptor alpha)
- COA3 (cytochrome c oxidase assembly factor 3)
- NT5E (5'-nucleotidase ecto)
- DUSP6 (dual specificity phosphatase 6)
- SLC38A1 (solute carrier family 38 member 1)
- PEG3 (paternally expressed 3)
